trimethoprim-2345
Homo sapiens, Harmonizome dataset CMAP Signatures of Differentially Expressed Genes for Small Molecules

Set type: small molecule perturbation
Association: gene-small molecule associations by differential expression of gene following small molecule perturbation
Measurement: gene expression by microarray

Increased expression (97):
- ZNF606 (zinc finger protein 606)
- PIAS3 (protein inhibitor of activated STAT 3)
- WFDC2 (WAP four-disulfide core domain 2)
- RBM19 (RNA binding motif protein 19)
- KAT6B (lysine acetyltransferase 6B)
- SCARB2 (scavenger receptor class B member 2)
- CHPF (chondroitin polymerizing factor)
- LOC257152
- DCLK2 (doublecortin like kinase 2)
- DAPK3 (death associated protein kinase 3)
- KIAA0753 (KIAA0753)
- C11orf71 (chromosome 11 open reading frame 71)
- NINJ2 (ninjurin 2)
- ABCA2 (ATP binding cassette subfamily A member 2)
- KIF13B (kinesin family member 13B)
- CYP2D6 (cytochrome P450 family 2 subfamily D member 6 (gene/pseudogene))
- CFLAR (CASP8 and FADD like apoptosis regulator)
- CNOT4 (CCR4-NOT transcription complex subunit 4)
- ICOSLG (inducible T cell costimulator ligand)
- ZC3H11A (zinc finger CCCH-type containing 11A)
- RYK (receptor like tyrosine kinase)
- ANKRD26 (ankyrin repeat domain 26)
- ST14 (ST14 transmembrane serine protease matriptase)
- ZFHX2 (zinc finger homeobox 2)
- VAX2 (ventral anterior homeobox 2)
- GPR153 (G protein-coupled receptor 153)
- CNTN1 (contactin 1)
- GRIK5 (glutamate ionotropic receptor kainate type subunit 5)
- ATG10 (autophagy related 10)
- COG5 (component of oligomeric golgi complex 5)
- TBX19 (T-box transcription factor 19)
- DNAJB12 (DnaJ heat shock protein family (Hsp40) member B12)
- AURKA (aurora kinase A)
- GABRB2 (gamma-aminobutyric acid type A receptor subunit beta2)
- ZNF688 (zinc finger protein 688)
- CCL18 (C-C motif chemokine ligand 18)
- BCL2 (BCL2 apoptosis regulator)
- ST6GALNAC2 (ST6 N-acetylgalactosaminide alpha-2,6-sialyltransferase 2)
- SOX4 (SRY-box transcription factor 4)
- WNK1 (WNK lysine deficient protein kinase 1)
- CEP162 (centrosomal protein 162)
- SRD5A1 (steroid 5 alpha-reductase 1)
- LMTK1 (lemur tail kinase 1)
- CDR2L (cerebellar degeneration related protein 2 like)
- ZC4H2 (zinc finger C4H2-type containing)
- RIN3 (Ras and Rab interactor 3)
- UGCG (UDP-glucose ceramide glucosyltransferase)
- UNC119B (unc-119 lipid binding chaperone B)
- SLC3A1 (solute carrier family 3 member 1)
- ZNF287 (zinc finger protein 287)
- NR2F2 (nuclear receptor subfamily 2 group F member 2)
- PKP4 (plakophilin 4)
- SMG7 (SMG7 nonsense mediated mRNA decay factor)
- ANGPT1 (angiopoietin 1)
- SLC24A1 (solute carrier family 24 member 1)
- IL1RAP (interleukin 1 receptor accessory protein)
- STC1 (stanniocalcin 1)
- RBM42 (RNA binding motif protein 42)
- MED25 (mediator complex subunit 25)
- DZANK1 (double zinc ribbon and ankyrin repeat domains 1)
- SH3BP2 (SH3 domain binding protein 2)
- KCTD13 (potassium channel tetramerization domain containing 13)
- EIF2B4 (eukaryotic translation initiation factor 2B subunit delta)
- SYNJ2 (synaptojanin 2)
- POLL (DNA polymerase lambda)
- LOC100287590
- TMEM156 (transmembrane protein 156)
- GRIK2 (glutamate ionotropic receptor kainate type subunit 2)
- TAF15 (TATA-box binding protein associated factor 15)
- RBM10 (RNA binding motif protein 10)
- MIR9-1HG (MIR9-1 host gene)
- PMFBP1 (polyamine modulated factor 1 binding protein 1)
- FAM3A (FAM3 metabolism regulating signaling molecule A)
- IRX5 (iroquois homeobox 5)
- KIF1B (kinesin family member 1B)
- FBRS (fibrosin)
- DEPDC1 (DEP domain containing 1)
- GP1BA (glycoprotein Ib platelet subunit alpha)
- TMEM63A (transmembrane protein 63A)
- DTNA (dystrobrevin alpha)
- SLC25A23 (solute carrier family 25 member 23)
- EMSY (EMSY transcriptional repressor, BRCA2 interacting)
- TLE3 (TLE family member 3, transcriptional corepressor)
- TCF7L2 (transcription factor 7 like 2)
- CAPN15 (calpain 15)
- MFAP3 (microfibril associated protein 3)
- ZNF337 (zinc finger protein 337)
- GK (glycerol kinase)
- TBX2 (T-box transcription factor 2)
- CGA (glycoprotein hormones, alpha polypeptide)
- RASAL1 (RAS protein activator like 1)
- SZT2 (SZT2 subunit of KICSTOR complex)
- NLE1 (notchless homolog 1)
- CEP250 (centrosomal protein 250)
- PLEKHA5 (pleckstrin homology domain containing A5)
- USB1 (U6 snRNA biogenesis phosphodiesterase 1)
- RUSF1 (RUS family member 1)

Decreased expression (97):
AAAS, ACYP2, AGPAT3, ARRB2, ATG16L1, ATP8B2, BTF3P12, CBL, CCDC85C, CD151, CDK3, CEP97, CILK1, CIRSR, CORO2A, CTDP1, CTSD, CX3CR1, CYSLTR1, DDN, DEF6, DHX57, DIP2A, DSPP, EDEM2,
FILIP1L, FKBP14, FLJ21369, FPGT, GAMT, GFOD2, GNG11, GPR183, GPR27, H2AC13, H2AC14, H2BC21, H2BC7, HINFP, IKZF5, ILK, ITGB7, JUNB, KCTD20, KLK5, KYAT1, LAX1, LDAF1, MILR1, MKLN1,
MLPH, MPI, NIPAL2, NUS1P3, OSGEPL1, PDE6C, PDK1, PDPR, PLEKHM2, PMCH, PRAF2, PTX3, RAB8B, RBKS, RFNG, RFXAP, RNF126P1, RNF19A, RPE, SCD5, SGMS1, SGTA, SIPA1, SLFN12, SMR3A,
SNRPN, SOX12, SPATA2L, SPRING1, SSBP3, SUSD6, TIGD6, TMEM115, TMEM177, TMEM212, TMEM268, TRIM5, TSPAN5, USP19, VNN2, VPS39, XKR8, ZNF211, ZNF227, ZNF250, ZNF350, ZNF611
